Organism: Homo sapiens
Source: Harmonizome dataset CMAP Signatures of Differentially Expressed Genes for Small Molecules
Set type: small molecule perturbation
Association: gene-small molecule associations by differential expression of gene following small molecule perturbation
Measurement: gene expression by microarray

Increased expression (100):
- PEX7 (peroxisomal biogenesis factor 7)
- PCNX1 (pecanex 1)
- RHBDF1 (rhomboid 5 homolog 1)
- ZC3H7B (zinc finger CCCH-type containing 7B)
- STRN (striatin)
- ZEB2 (zinc finger E-box binding homeobox 2)
- CCDC186 (coiled-coil domain containing 186)
- SIGLEC7 (sialic acid binding Ig like lectin 7)
- LPAR1 (lysophosphatidic acid receptor 1)
- GGA2 (golgi associated, gamma adaptin ear containing, ARF binding protein 2)
- ZNF783 (zinc finger protein 783)
- EVI5 (ecotropic viral integration site 5)
- ERP44 (endoplasmic reticulum protein 44)
- GTF2I (general transcription factor IIi)
- XPO4 (exportin 4)
- CLEC4M (C-type lectin domain family 4 member M)
- S1PR4 (sphingosine-1-phosphate receptor 4)
- ARHGEF2 (Rho/Rac guanine nucleotide exchange factor 2)
- NRSN2 (neurensin 2)
- RHOT2 (ras homolog family member T2)
- FSCN1 (fascin actin-bundling protein 1)
- MSH6 (mutS homolog 6)
- ABHD3 (abhydrolase domain containing 3, phospholipase)
- SEC31B (SEC31 homolog B, COPII component)
- DUSP13B (dual specificity phosphatase 13B)
- CDC42 (cell division cycle 42)
- BTBD3 (BTB domain containing 3)
- MSH3 (mutS homolog 3)
- ITGB7 (integrin subunit beta 7)
- PRRC2B (proline rich coiled-coil 2B)
- PTCRA (pre T cell antigen receptor alpha)
- EFNB3 (ephrin B3)
- NOTCH2 (notch receptor 2)
- SERPINI2 (serpin family I member 2)
- BRIP1 (BRCA1 interacting DNA helicase 1)
- PTGES (prostaglandin E synthase)
- KRIT1 (KRIT1 ankyrin repeat containing)
- GNAO1 (G protein subunit alpha o1)
- PPIL2 (peptidylprolyl isomerase like 2)
- PADI1 (peptidyl arginine deiminase 1)
- NUP210 (nucleoporin 210)
- USB1 (U6 snRNA biogenesis phosphodiesterase 1)
- MXRA8 (matrix remodeling associated 8)
- FAM76A (family with sequence similarity 76 member A)
- USP34 (ubiquitin specific peptidase 34)
- FANCF (FA complementation group F)
- SDC2 (syndecan 2)
- EMP1 (epithelial membrane protein 1)
- DGCR8 (DGCR8 microprocessor complex subunit)
- SLC2A3 (solute carrier family 2 member 3)
- TBXA2R (thromboxane A2 receptor)
- ASMTL (acetylserotonin O-methyltransferase like)
- ADAMTS2 (ADAM metallopeptidase with thrombospondin type 1 motif 2)
- LAIR1 (leukocyte associated immunoglobulin like receptor 1)
- A4GNT (alpha-1,4-N-acetylglucosaminyltransferase)
- GSR (glutathione-disulfide reductase)
- BCAT1 (branched chain amino acid transaminase 1)
- IRF2BP1 (interferon regulatory factor 2 binding protein 1)
- CORO2A (coronin 2A)
- PRDM11 (PR/SET domain 11)
- PDK2 (pyruvate dehydrogenase kinase 2)
- CD2BP2 (CD2 cytoplasmic tail binding protein 2)
- TCTN1 (tectonic family member 1)
- DNAJC8 (DnaJ heat shock protein family (Hsp40) member C8)
- ZNF771 (zinc finger protein 771)
- MID2 (midline 2)
- MORC2 (MORC family CW-type zinc finger 2)
- PBX2 (PBX homeobox 2)
- OCRL (OCRL inositol polyphosphate-5-phosphatase)
- MEF2D (myocyte enhancer factor 2D)
- YIPF2 (Yip1 domain family member 2)
- KPTN (kaptin, actin binding protein)
- RORC (RAR related orphan receptor C)
- RNASE3 (ribonuclease A family member 3)
- PIK3IP1 (phosphoinositide-3-kinase interacting protein 1)
- CLIP1 (CAP-Gly domain containing linker protein 1)
- PRKAR2A (protein kinase cAMP-dependent type II regulatory subunit alpha)
- APBB3 (amyloid beta precursor protein binding family B member 3)
- SPN (sialophorin)
- PGC (progastricsin)
- PHF7 (PHD finger protein 7)
- PITPNA (phosphatidylinositol transfer protein alpha)
- PBXIP1 (PBX homeobox interacting protein 1)
- STAM2 (signal transducing adaptor molecule 2)
- GALNS (galactosamine (N-acetyl)-6-sulfatase)
- WDR82 (WD repeat domain 82)
- SFTPB (surfactant protein B)
- BICDL1 (BICD family like cargo adaptor 1)
- APP (amyloid beta precursor protein)
- VCX2 (variable charge X-linked 2)
- CHAF1B (chromatin assembly factor 1 subunit B)
- MANSC1 (MANSC domain containing 1)
- FASTK (Fas activated serine/threonine kinase)
- SOD3 (superoxide dismutase 3)
- PAFAH1B3 (platelet activating factor acetylhydrolase 1b catalytic subunit 3)
- CYB561 (cytochrome b561)
- RAMP1 (receptor activity modifying protein 1)
- LIMS2 (LIM zinc finger domain containing 2)
- CACNG4 (calcium voltage-gated channel auxiliary subunit gamma 4)
- AMBRA1 (autophagy and beclin 1 regulator 1)

Decreased expression (99):
AP1G2, AP5S1, ARMCX5, ASB13, BBC3, BCL7C, BEGAIN, BST1, BYSL, C17orf75, C1QTNF1, C6orf47, CAMTA2, CASD1, CD151, CHST11, CINP, CLCN6, CLEC16A, CNP, DAZAP1, DDIT3, DMBT1, DPF2, DRD5,
DSN1, FAAP100, FAF2, FBXO5, FGL1, FKBP9, FOXK2, FPGS, FZD2, GMIP, GP1BA, GPR183, HCAR3, HINFP, HLA-DMB, IGSF6, KAT2B, LAMP5, LMAN2L, LOC390998, LOC642236, LRRK1, MAPK10, MGAM, MID1IP1,
MINDY3, MNAT1, MPP3, MTHFS, NDNF, NHEJ1, NME3, NT5E, NT5M, OR1D2, ORC2, PELI1, PIK3C2B, PIN1, PLCD1, POGLUT2, PPCDC, PTTG3P, RBM41, RNF11, ROBO4, SAC3D1, SELENOW, SIPA1, SLC2A4RG,
SLC39A1, SNRNP35, SPECC1L, SPRING1, STAT4, STX1A, TACC3, TCTN2, TEFM, TIPIN, TMEM62, TNFRSF1B, TRIM66, TRPM2, UBE2NL, UBOX5, VASP, XAF1, YWHAH-AS1, ZC3H3, ZNF211, ZNF408, ZNF468, ZNF529

Gene list: molsidomine-1711
